Organism: Homo sapiens
Source: Enrichr library Kinase Perturbations from GEO
Set type: genes differentially expressed after knockdown, knockout, mutation or overexpression of the named gene
Resource: http://www.ncbi.nlm.nih.gov/geo/

Up-regulated or higher (300):
LINC00189, SLC39A8, PTBP3, ACTN1, BMP2K, EGF, MAPRE3, RANGAP1, ATG4A, IPO11, TUBA4A, SPRR3, CHCHD10, MKKS, CD24, SPRY4, MMGT1, XPOT, ACSL1, MOCOS, CCP110, EPB41L3, LOX, HECW1, PAPPA2,
ANKRD46, ADAM9, RAB3C, BDNF, CDKL3, GSTCD, ERVMER34-1, XRCC2, TMEM100, ARHGEF28, CRIM1, GSPT1, TGFBI, SPRYD7, TMEM33, ACSL4, PDSS1, SLCO2B1, SOAT1, PSMA1, NUFIP2, TMED5, ZNF788P, RFFL, UBASH3B,
PRPS1, HSP90AA1, TMEM38B, CEBPZ, CCT6A, AIFM2, RPTOR, ASPH, DDX21, CHAC2, SHMT2, NCEH1, CTPS1, FJX1, TMPRSS15, LOC149373, HERC5, UCA1, NPPB, MARVELD2, LOC388022, SLC38A1, AKR1C1, DEPDC1, FGFBP1,
PTGES3, C12orf75, ZNF699, PRDX1, TMX1, MAOA, SLC7A11, SIRPG, CD274, MIR125B1, ADRM1, PPIF, HSP90AA4P, DGKD, TUFT1, CD44, ARF4, TM4SF19, ZNF607, GARS1, ACTC1, PVR, SLC8A1, NUDCD1, PLEK2,
CIP2A, DIS3L, CALB2, SLC7A5, DNPH1, BST1, SEPTIN10, UBE2V2, CALM2, NOP58, FRMD6, IDH3A, CRY1, TMEM45A, CATSPERD, MAP1A, NUP42, GCLM, SNAPC1, UCHL5, H2BC14, SETD7, EEF1E1, PA2G4, TEX30,
SLC7A2, SAR1B, FASTKD2, SLC1A4, MTHFD2, TMEM267, PSMA3, HSPD1, BRF2, OR2A25, H2BC9, SMG5, TFRC, ADAM12, GNPNAT1, HPD, L3HYPDH, SLC16A1, CDC20, EPB41L4B, PLCB4, FARSB, MFAP3, TXLNG, SCML2,
ADAMTS1, KDM5D, ITGA6, PDCD2L, ZNF595, ANXA3, COPZ1, LIPN, HSD17B12, ARL5B, MT1HL1, TJP2, REXO2, MIR1-2, WDR43, IPO7, NSUN6, ZNF283, PSMD14, SFT2D1, RAD51C, HACD1, SLC7A1, RRP15, PPID,
TMEM64, NEMP2, PPME1, ADAMTS12, BMAL2, ZNF253, CHORDC1, SPAG1, SERBP1, AMD1, LARP4, OR4A15, PSMA6, RAD23A, TYRO3, TFF3, CARS1, ANAPC1, SYTL3, H2AC21, RNF126, TXNDC9, PIGF, FERMT2, NXPE3,
PLOD2, GNAQ, DMRTA2, LXN, IFNAR1, HSP90AA6P, SSR3, DPY19L1, UCK2, ATAD2, GMFB, NEGR1, SNX19, RFK, RUVBL1, LYRM7, EIF3J, INPP5B, SRXN1, DDAH1, GFM2, UBLCP1, CDC6, PDCD1LG2, SAMD7,
H2AC4, G3BP2, HKDC1, SLC16A7, HSPB8, ABCE1, VLDLR, PSMD11, GGTLC2, RMND5A, STS, AGPAT5, SLC30A1, NKIRAS1, NUP153, WDR36, TPCN1, FEM1C, CSRP1, CDC25A, XPO5, BAG2, USP14, MIR30C2, OR5F1,
SLCO4A1, ZNF431, SLIRP, LAMB3, YWHAZ, MT2A, LRPPRC, STXBP6, GSTM1, GRPEL2, ATP13A3, NARS1, ERLIN1, KIF21A, AP1S3, SRGN, PSMD1, S100A10, HPRT1, MOGAT1, SCML1, ADGRL4, LRP8, PLRG1, TXNRD1,
STIP1, NABP1, SLCO1B3, HJURP, GSR, MGST1, CYP4F3, THAP2, NPLOC4, TFB2M, POMP, DICER1, SLC1A5, PI3, MFN2, BRI3BP, VCF2, UTP20, TYMS, AXL, DAW1, HAT1, LNPK, NAA15, NOLC1

Down-regulated or lower (300):
PITX1, CORO1C, SMURF2, UTP15, ASB6, CCNB1, DTWD2, WASF2, TADA2B, UBE2M, TERF2, CCT2, ARHGAP4, DKK1, ZFAS1, ALG6, CXCL2, UPF1, ANKRD52, POPDC1, SETD3, SLC27A4, KHDRBS3, ARL8B, FRMD8,
SFSWAP, HSP90B3P, CPED1, MYO1E, PRR23C, RPS6KA4, ARHGEF26, IPO4, KCND3, RBM4, DPP9, STARD7, LTBP1, DOCK10, GDF2, TNFRSF10A, PPP2CB, TRIM61, MAP3K13, ANKRD27, DHX34, C4orf50, EHMT1, RPP40, DSEL,
MICALL1, TGM2, IRAK1, CCNF, RPF2, ZFY, PI4KB, MTRES1, SLC39A14, NOL10, SMARCE1, RAB1B, SEC14L1, RAB1C, KIF13A, AADAC, TAF13, SPRING1, PITPNM2, ZNF804A, ZYX, GAREM1, UCHL1, NF2, ITGB1BP1,
MYOF, OGFRL1, PELP1, FTH1, POLE2, SRPRB, SURF4, OR7E19P, RBX1, SH3GL1, FAM162A, AOC1, MTM1, FLJ44838, AGO2, LMO7, ELOA, DCUN1D5, GPAT3, CD68, FASTKD1, FLRT2, LOC100130331, ANKRD13A, TNFSF11,
HSPA8, NACC1, HYCC1, PUS3, ELL2, CCDC86, EEF2, TBC1D25, QTMAN, IL7R, ARPC4, EEF1AKMT1, BAIAP2, LSM10, ICAM4, SLC5A6, ZBTB2, LINC00693, ODC1, PPP1R10, FGF14, POLR1G, PTPRF, RFLNB, FURIN,
ACTR3B, IGFBP2, UBE2W, ID3, TNNI3, TIMP1, MIEF1, CA5A, KITLG, ANXA2P1, SPTLC2, NAV3, POMT1, DPH2, PRKX, ATP5F1B, DRG2, ZC3H18, EXO1, SPOCK1, BDKRB1, ITGA5, THBS1, TNFRSF21, PPRC1,
RN7SK, SRGAP1, ALDH1A1, RIC8A, GMDS, BOP1, PIP5K1A, CRK, UBA1, RIDA, FOSL2, ACTG1, CAVIN1, H2AC25, COL4A2, DUSP6, TMTC2, CELF1, KPNA4, EXTL3, RIOK1, DCBLD2, KLF2, PPP6R1, SMYD5,
SNORD115-25, ST8SIA4, EHD1, EIF3B, ZNF574, NACC2, RAB30, FN1, MROH6, POLR3B, RDH13, RUSC2, VOPP1, LRRC42, SERPINB9P1, PRTN3, EHBP1, BNIP5, PLAGL2, PARVA, NIBAN2, ZMYND11, CCNE1, ULBP1, PLIN3,
ENOSF1, TC2N, NCS1, SLC7A9, ZNF441, CEP170P1, TXNDC2, TSPAN15, DUSP3, LTN1, TRIM28, DDIAS, RPS4X, ZG16B, SEC61A1, RSPRY1, EFR3B, PRKAG2, DESI1, UPF2, TFPI2, INPP5A, TCF24, URM1, P4HB,
NOL9, BCL9L, MGAT2, NOP2, KRT81, KLHL26, NME4, SNX13, BTNL3, NCLN, STK40, LINC01963, HNRNPDL, WDCP, QSOX2, TIGAR, HSPA4L, COL5A2, PLIN2, SF3B4, MIR504, GTF3C6, RPL22L1, RBM24, IFRD2,
ZFP82, RAB35, SOCS2, RPS19BP1, PKP2, LNX2, IFFO2, ARHGAP36, HPCAL1, RBM17, SLC45A3, RNF220, SCLY, AADACL3, ENOX1, TLCD3A, TCP1, B3GALNT2, MICA, RPL23AP64, GLE1, PITPNC1, ELAC2, DCBLD1, GSK3A,
SLC17A9, WDR77, EIF5B, NOTCH1, VEGFC, CDK9, RPS26, RPL10, CCT5, RPS10, GDI1, SRPK1, MED1, SLC25A22, ZDHHC5, EFNB2, PLK1, GNL3L, ZNF137P, SRM, BCL7B, XPO6, SERPINE1, PTBP1, ZNF207

Gene list: CDK9_knockdown_71_GSE21751
Study: GSE21751
